# CRCGN010_HEPG2_24H:F05

Organism: Homo sapiens
Source: Harmonizome dataset Carcinogenome Chemical Perturbation Carcinogenicity Signatures
Set type: small molecule perturbation
Association: gene-small molecule perturbation associations by differential expression of gene following small molecule perturbation
Measurement: gene expression by L1000 assay

1-nitrosoazocane 1.32 um perturbation at 24 h in HEPG2 (Carcinogenome)

Increased expression (19):
MAP7, CYCS, H2BC12, NUDT9, PPARG, RRS1, ABHD6, GADD45A, STAP2, PRKCH, DYNLT3, CLPX, TIAM1, ZFP36, GPATCH8, CHEK2, ETS1, PRR15L, GATA2

Decreased expression (22):
IARS2, MRPS2, TARBP1, CCNB2, LDHD, CHMP4B, PLEKHJ1, LOC124907782, DNAJA3, MAPK13, ST6GALNAC2, DDX3Y, FBXO7, ZMIZ1, CRELD2, TOMM34, TLCD3A, YTHDF1, HSD17B10, NQO1, PROS1, PRPF4
